# PRDM15 (DataSet_03_391)

Organism: Homo sapiens
Source: KnockTF
Method: differential expression after knockdown or knockout of a transcription factor or cofactor; direction is not given

Most changed genes, in the source's order (500):
MXRA5, CCND2, LIN28B, LSAMP, MFAP2, NMU, MAF, TMEM132B, ZNF486, EYA4, DCLK1, DGKI, PAX2, SLC22A3, CACNA1C, ADAM23, LGR5, PRRX1, TP53I11, UST, PALM, HTR7, GABRA3, SYTL4, PKNOX2,
LRP3, SYK, TLL1, GLUL, CACNB2, DNAJC15, CLSTN2, DIRAS2, CTTNBP2, GPX3, MGST1, KRT19, KCNJ12, CGB5, APBB1IP, FMN2, RAP1GAP2, LYPD1, MKX, ANKS1B, REEP1, ZNF423, SLC17A9, MCOLN3, ITGA4,
KCNK5, NEFM, KIT, MEOX1, RPS6KA2, NYNRIN, NTRK3, BAIAP2L2, NEFH, GSTM3, DRD2, NEFL, DPYSL5, WT1, MEGF10, RPL39L, COL9A2, RNF182, NPFFR2, ADAMTS9, TTLL7, AOX1, SHISA9, PRKAA2, CDK14,
TFCP2L1, ADRB2, GBP1, EMILIN2, CLU, CDA, MYO10, ESRP2, HAVCR1, COL4A5, HTRA1, LIPG, PAPLN, COL5A3, ZNF229, ARHGAP28, PAQR5, SCN4B, PTGIS, NOTUM, HOXD10, PKP2, ZNF853, PCDHGB7, FGF5,
TMEM158, WNT2B, THNSL2, VSTM2L, HMGA2, GJA1, PLAT, NCF2, NCAM1, JAG1, PTGFR, DNAH17, BAALC, STC1, HLA-G, NOG, IRF6, KCNIP1, SLC16A9, IL7R, TSPAN15, ACTBL2, TGM2, IL15RA, ADAP2,
EDA2R, PRTFDC1, HAPLN1, GCNT2, TPBG, ZNF185, SLC1A1, MBNL3, PCDHGB4, CHCHD10, IL6R, DOCK11, NES, TRIM36, SEMA3E, FBN2, IQGAP2, ZSWIM5, FOXC1, HLA-B, NCKAP5, THRB, SHANK3, GLP2R, SIPA1L2,
SLN, FUT1, RUNX1T1, ZC4H2, ARHGDIB, CRYAB, ZNF365, APOL1, TFPI2, GALNT6, NOS3, CGB8, STC2, GNG4, SFMBT2, IGFN1, EFNB3, KCNG1, EDIL3, CNTNAP2, RHOF, FAS, ASPNAT, DEF6, ST3GAL1,
ADM, DSC2, ZNF311, MAP7D2, HOXD9, RNF144A, ISYNA1, IGFBPL1, SYT11, PRDM1, MAP2, P2RY2, GPRC5C, NRG2, HLA-H, GDF15, WNT7B, FAT4, HCN4, SLC16A2, SPINT1, FBXO32, GALNT3, PTH1R, MPV17L,
LYPD6, ZNF234, PDE1C, SERPINB7, AP1S3, EBF1, SLC22A23, PKP3, SFN, TGFA, B4GALNT1, LBH, TNFRSF19, ALDH1L2, EFEMP1, KCND1, ATP2A3, RAB11FIP4, APOL6, SLC22A4, RHOD, SCD5, ADAMTS7, CD24, MEX3B,
CHRDL1, ZNF469, CPA4, GATA6, AMPH, MDGA1, ADAMTSL4, DUSP5, SV2A, RUNX1, DAGLA, PDZD4, MMP2, ARNT2, SH3BP1, SEMA5A, EFHD1, MYD88, SERINC2, OGDHL, ABLIM3, GPSM3, SLC22A17, SPNS2, ADAMTS16,
NME4, DDN, SEMA4G, SRPX, TSHZ3, SIX1, FGF12, CDCP1, MAPK13, C1QTNF1, ZIC2, S1PR1, ZNF391, STYK1, DNAJC6, DPYSL3, CHAC1, SYNM, NEGR1, PLEKHA6, PLAU, DOCK2, LOXL3, QPRT, EMP1,
HIC1, SNTB1, ADAMTSL3, EPPK1, NAGA, ECHDC3, AHRR, ZNF595, KCNS3, ARHGEF6, SELENBP1, ZNF140, PTPRH, ZNF100, COL1A1, DUSP10, KCNJ15, PIK3AP1, MGLL, ERAP2, TP53INP1, BFSP1, P2RY6, TTC39B, ITGA1,
KRT7, CDKN1A, GCHFR, IFI16, FAT2, TBX15, DYSF, GPR3, PSTPIP2, CYP1B1, ARRB1, LIMCH1, PDZD2, PMP22, ZNF528, MDK, SLC7A11, CXCL5, ARHGEF37, CDC42BPG, TTC9, PSMB9, FLT4, TET1, SEMA3A,
PSD4, SORL1, PRKY, ATP7B, SLC6A15, CXXC5, TUBB2B, BEX4, ADPRHL1, DPYD, DMKN, VEPH1, THSD1, HMCN1, NIPAL1, LIF, SOX13, ARMCX1, PLLP, SLAMF7, P4HA2, SLC22A5, UCP2, CD44, CCDC69,
PODXL, LGALS3BP, ZNF69, FRK, B4GALNT3, UGT8, NT5E, RASEF, HLA-C, PRICKLE2, ICAM1, MRC2, RAB3D, NFATC2, TP53INP2, MAPK8IP2, KLHL13, JAM3, PPME1, KDM5D, TLL2, ARMCX2, STOM, TGFBI, UTY,
RAB3B, ERBB3, USP9Y, AP1M2, CKB, LTBP2, EMP2, GXYLT2, KHDC1, PPIC, ARHGAP22, ATP2B4, MAP7, CNIH3, FXYD6, TNC, IRS2, PRKAR2B, HLA-A, CDH13, HRH1, RCBTB2, ERAP1, DMD, KIAA0040,
PRMT2IP, FOSL1, EPCAM, ITPR1, SYNC, SLC1A4, LIMD1, ANKRD29, BCL3, BHLHE41, TRIM16L, ATP10A, PGF, ST3GAL5, B4GALNT4, BNC2, EIF1AY, PXDN, RPS4Y1, AJAP1, SHISA2, MUC1, TMPPE, WIPI1, DSE,
TTYH2, SNX18, GRB10, RNF43, ZNF470, TRIM16, PBX4, HOXA13, EMB, SH2B2, HLA-L, TDRD9, KIRREL3, OPN3, MCC, ABCA5, GPR137C, IL11, TNNT1, PTGER2, MGAT5B, PDGFB, SLCO4A1, NDST1, COL5A2,
STEAP3, IGFBP4, TRIM52, DRC8, ARSD, TRAF1, CNIH2, IFI6, PGM2L1, CBLB, IGSF3, EPHA5, KCNMA1, NRGN, KIF5C, GM2A, ETV4, CRISPLD1, COMMD10, SLC13A3, ZEB2, HCP5, CTSK, ABCC3, CDKL1,
DOCK10, ZNF619, RBP7, FBXL17, ZNF721, MR1, STK32B, NR4A3, ZFY, MRFAP1L1, GPC6, CLTCL1, ZIC5, MAP2K6, KLF9, GPRC5B, DCDC2, VDR, TP53I3, PLXNA1, FGFR3, PTPRB, JAG2, TNFRSF11A, DTWD2
